Early Endosome Protein Composition PMID16615899
Mus musculus, Enrichr library HDSigDB Mouse 2021

Study: PMID:16615899
Set type: gene signatures collected for Huntington's disease research
Resource: https://www.hdinhd.org/

Genes (63):
- Abcb11 (ATP-binding cassette, sub-family B member 11)
- Arpc2 (actin related protein 2/3 complex, subunit 2)
- Atp6v0a1 (ATPase, H+ transporting, lysosomal V0 subunit A1)
- B2m (beta-2 microglobulin)
- Ccdc22 (coiled-coil domain containing 22)
- Ccdc93 (coiled-coil domain containing 93)
- Commd9 (COMM domain containing 9)
- Copa (coatomer protein complex subunit alpha)
- Cope (coatomer protein complex, subunit epsilon)
- Copg1 (coatomer protein complex, subunit gamma 1)
- Ctnna1 (catenin alpha 1)
- Dctn2 (dynactin 2)
- Dennd10 (DENN domain containing 10)
- Eea1 (early endosome antigen 1)
- Eif2a (eukaryotic translation initiation factor 2A)
- Eif4b (eukaryotic translation initiation factor 4B)
- G3bp2 (G3BP stress granule assembly factor 2)
- Gnao1 (guanine nucleotide binding protein, alpha O)
- Gstt1 (glutathione S-transferase, theta 1)
- Hacd3 (3-hydroxyacyl-CoA dehydratase 3)
- Hagh (hydroxyacyl glutathione hydrolase)
- Hdlbp (high density lipoprotein (HDL) binding protein)
- Hnrnpc (heterogeneous nuclear ribonucleoprotein C)
- Hnrnph1 (heterogeneous nuclear ribonucleoprotein H1)
- Hpx (hemopexin)
- Hsd17b11 (hydroxysteroid (17-beta) dehydrogenase 11)
- Hsd17b13 (hydroxysteroid (17-beta) dehydrogenase 13)
- Lamp1 (lysosomal-associated membrane protein 1)
- Lman1 (lectin, mannose-binding, 1)
- Mal2 (mal, T cell differentiation protein 2)
- Nsf (N-ethylmaleimide sensitive fusion protein)
- Pgrmc1 (progesterone receptor membrane component 1)
- Pi4k2a (phosphatidylinositol 4-kinase type 2 alpha)
- Pigr (polymeric immunoglobulin receptor)
- Prrc1 (proline-rich coiled-coil 1)
- Rab10 (RAB10, member RAS oncogene family)
- Rab2a (RAB2A, member RAS oncogene family)
- Rab6a (RAB6A, member RAS oncogene family)
- Rhoa (ras homolog family member A)
- Rpl13a (ribosomal protein L13A)
- Rpl3 (ribosomal protein L3)
- Rpl35rt (ribosomal protein L35, retrotransposed)
- Rpl5 (ribosomal protein L5)
- Rps13 (ribosomal protein S13)
- Rps27 (ribosomal protein S27)
- Rps27l (ribosomal protein S27-like)
- Rps28 (ribosomal protein S28)
- Rps5 (ribosomal protein S5)
- Scamp1 (secretory carrier membrane protein 1)
- Scamp3 (secretory carrier membrane protein 3)
- Scfd1 (Sec1 family domain containing 1)
- Sec22b (SEC22 homolog B, vesicle trafficking protein)
- Sec24d (SEC24 homolog D, COPII coat complex component)
- Sephs2 (selenophosphate synthetase 2)
- Slc2a2 (solute carrier family 2 (facilitated glucose transporter), member 2)
- Snx27 (sorting nexin family member 27)
- Stx12 (syntaxin 12)
- Tfrc (transferrin receptor)
- Tm9sf4 (transmembrane 9 superfamily member 4)
- Ttr (transthyretin)
- Ufd1 (ubiquitin recognition factor in ER-associated degradation 1)
- Washc1 (WASH complex subunit 1)
- Washc3 (WASH complex subunit 3)
